# PNP

Organism: Homo sapiens
Source: Harmonizome dataset LINCS L1000 CMAP CRISPR Knockout Consensus Signatures
Set type: gene perturbation
Association: gene-gene associations by differential expression of gene A following perturbation of gene B
Measurement: gene expression by L1000 assay

purine nucleoside phosphorylase. This gene encodes an enzyme which reversibly catalyzes the phosphorolysis of purine nucleosides. The enzyme is trimeric, containing three identical subunits. Mutations which result in nucleoside phosphorylase deficiency result in defective T-cell (cell-mediated) immunity but can also affect B-cell immunity and antibody responses. Neurologic disorders may also be apparent in patients with immune defects. A known polymorphism at aa position 51 that does not affect enzyme activity has been described. A pseudogene has been identified on chromosome 2. [provided by RefSeq, Jul 2008] (NCBI Entrez Gene Database, 4860)

Increased expression (248):
MAP7, LTF, CXCR4, CHI3L1, PCNA, CAMK2N1, MMP9, AUTS2, ADAMDEC1, SIK1, CEACAM6, FERMT1, ATP11B, BCL11A, ABCC4, KLRK1, FBXO21, ENC1, HNRNPA3, HMMR, UAP1, GZMB, GREM1, P2RX5, MAP3K5,
MYBL1, CST7, TNFAIP3, CCNA2, NRN1, POU2AF1, BANF1, NKX3-1, CD8A, MEIS2, SNRPB, PLK1, CCP110, TPM2, ENO2, CCNB2, NR3C1, INSM1, IL7R, LEF1, MAGEA3, APMAP, SPAG1, TFF3, TSPAN13,
EHF, COPS7A, SLC1A3, SORL1, CLCA1, IPO5, GBP1, ADAM28, CCL19, ANXA6, DBF4, DHRS3, BIRC5, PSRC1, RACGAP1, IGFBP2, ABHD6, ATP2C1, NUSAP1, LUC7L3, PAX5, MMD, NEK2, TARDBP, PRELID3B,
ROBO1, HSDL2, TPM4, NSD2, TAF15, SERPINE2, FOXG1, CPS1, GZMA, GZMK, C1QA, SPEN, GAPDH, KLRC3, OLFM4, NKG7, IL2RG, SACS, BTG3, DYNLT1, IL2RB, MKI67, FANCL, RPIA, MCM2,
PRPS1, SRI, SEMA3C, ALDH5A1, ACTL6A, AMIGO2, HPF1, GAS1, PLCB1, SI, TRIP13, CD19, COL4A6, LIG1, HMGB2, TBC1D4, STEAP1, C1QB, TASOR, BCLAF1, GTPBP4, PRF1, LMNB1, ADA, ODC1,
RBM34, XIC, WT1, HADHA, IL7, JMJD6, MAGEA12, PDLIM3, KLHL2, DKC1, MMP12, CLU, DDHD2, SH3BGRL, TRMT5, SOX9, THYN1, EHBP1L1, KLK6, WEE1, RARRES1, YKT6, NEIL3, CNTRL, BMI1,
PLA2G7, BHLHE41, UGT2B17, FBXW2, PSIP1, CCNE2, JCHAIN, CD79A, HNRNPH3, FCGBP, TYMS, CD2, TIPRL, CANT1, CEACAM5, TMEM106C, KLRD1, SLC11A2, C3, CTPS1, LRIG1, FOXM1, NHS, GZMH, IGSF6,
DPYSL3, CREG1, CBX5, KIF1B, KIF11, MCM6, SHTN1, TNC, RAB40B, CLCA2, OTULINL, DPY19L2P2, CCT4, BCL11B, CYFIP1, CEP55, TRAF3, PTTG1, RLIG1, ST6GALNAC5, KCNN4, SETD6, PTPRCAP, MYB, M6PR,
BAALC, CDCA3, EYA1, ELP1, SSRP1, TRIM14, HLA-DMB, LANCL1, LMNB2, FABP1, KRT15, LCN2, FBXO5, PIGB, IKBKE, TBCD, LIMCH1, ATR, SKP2, ADH1B, SUB1, MORC3, WIPF1, CDK5R1, IL20RA,
ATP8A1, RHOH, TULP4, MTMR1, KIF18B, PASK, DNAJC9, H2AX, CLDN8, SPC25, TRAF5, CEP43, TWF1, RANBP1, DHFR, DNASE1L3, CXCL9, CTNNAL1, VOPP1, HMGN4, MED14, TSEN2, ADO

Decreased expression (249):
PNP, CHAC1, ASS1, IFI27, GULP1, TUBB2A, IFIT1, CXCL14, KCNJ16, ISG15, TUBB2B, MT1E, TFPI, DYNLL1, RGS4, OLFML3, PLAAT3, UCHL1, CEP15, STC1, ADIRF, NID1, RAMP1, TFPI2, CITED2,
TNFSF10, NEFM, NID2, DHRS2, UPP1, NPY1R, IFIT3, SULT1C2, SLC35E3, POSTN, MAL, MXRA5, LRRC17, BMP4, PLAU, FABP5, LSM5, SEPHS2, ARHGAP29, OXA1L, CYP1B1, TMEM176B, F13A1, MNAT1, ARMCX1,
EGFL6, ASPN, ARG2, RELB, DEFB1, KDR, MX1, MICAL2, CD93, HSPA2, TENT5A, IFI6, GJA1, TM7SF2, MATN2, OLFML2A, CD55, ADGRF5, BHMT2, OSR2, TIMM22, AQP1, RAB11FIP1, ICAM2, PAPSS2,
CTTN, ZNF91, GSTM3, IFI44L, H2BC12, PELI1, SNCA, FRS2, AHNAK2, ARMCX3, RBMS1, DPP4, MTF2, DNAJC12, TXNDC9, H2BC5, AKAP12, DCN, DDIT3, ANK2, ENPEP, PLS3, RTN2, FGFR1, CYP4B1,
KLF4, SERPINB9, APOD, PLIN2, FKBP1B, POLR1D, SEMA5A, GNAS, SIX1, CRYAB, CTSK, NOX4, PDGFC, GATM, ARL4A, FLT1, HNMT, CA2, LRP4, ATP6V1D, VCAN, ID1, GARS1, CDR2L, RRAGC,
TIMP2, COCH, SAMD4A, MDM2, SLC2A10, GMFG, BPHL, CCNG2, MAP1LC3B, PLK2, TRIP6, CDH5, CLDN10, CALB1, RELN, IRF9, MT1F, OAS1, MMP11, EMCN, TACSTD2, RNASET2, EIF5, PLAT, TCEAL9,
COL15A1, TSPYL5, DAPK1, H2AC6, FZD6, PMAIP1, PLPPR4, PNMA1, SV2B, PDZK1, PRDX2, NXN, FADD, CRISPLD2, OAS2, ACTR10, ADAM10, FUT8, GCH1, ADAMTS5, LGALS3, RGS5, S100A2, CMAHP, RPS27L,
PLD3, ARMCX2, TIMM9, MITF, GNS, MXRA8, SEC62, ATP6V1G1, ASPA, NFKBIA, NEU1, SLC17A5, S100A10, MX2, CAST, LOC283683, GATA2, GSTZ1, FBXW7, HMOX1, IFIT2, DUSP4, RHOBTB1, GNAI1, SLCO4C1,
CTBS, MT1H, HBP1, FADS3, FGB, SH3GLB1, VSNL1, PLA1A, PPM1A, CFD, ECM2, SFRP4, SPP1, ADGRL2, SEMA4C, SPON2, TWIST1, FAR2, GPRC5B, ADCY1, RPS6KA2, SYT1, SLC7A8, ZNF43, GAREM1,
MRPL57, CNN3, SST, PGAP6, BCL2L1, HMGCS1, TRIM22, GPX7, ANXA2P2, RAP1GAP2, SCAND1, FGA, TIAM1, EPHX1, IL17RB, PDLIM4, RAB31, CALCRL, MAFB, HBD, SNAP25, GPR137B, CTH, CST6

Link: https://ncbi.nlm.nih.gov/gene/4860
